Organism: Homo sapiens
Source: Enrichr library LINCS L1000 Chem Pert
Set type: genes differentially expressed after treatment with a drug or compound
Resource: https://clue.io/

Up-regulated or higher (69):
- AGER (advanced glycosylation end-product specific receptor)
- AHCYL1 (adenosylhomocysteinase like 1)
- AKAP13 (A-kinase anchoring protein 13)
- ANKRD34C (ankyrin repeat domain 34C)
- ASAP2 (ArfGAP with SH3 domain, ankyrin repeat and PH domain 2)
- ATP2B1 (ATPase plasma membrane Ca2+ transporting 1)
- ATP8B2 (ATPase phospholipid transporting 8B2)
- BAZ2A (bromodomain adjacent to zinc finger domain 2A)
- BBLN (bublin coiled coil protein)
- BCKDHB (branched chain keto acid dehydrogenase E1 subunit beta)
- C2CD2L (C2CD2 like)
- CACNA1C (calcium voltage-gated channel subunit alpha1 C)
- CCR1 (C-C motif chemokine receptor 1)
- CDK10 (cyclin dependent kinase 10)
- CLTB (clathrin light chain B)
- COX7C (cytochrome c oxidase subunit 7C)
- CPNE6 (copine 6)
- CTSL (cathepsin L)
- CTTN (cortactin)
- DENND2A (DENN domain containing 2A)
- DGUOK (deoxyguanosine kinase)
- DOCK6 (dedicator of cytokinesis 6)
- ECEL1 (endothelin converting enzyme like 1)
- EI24 (EI24 autophagy associated transmembrane protein)
- EPS15 (epidermal growth factor receptor pathway substrate 15)
- EXT1 (exostosin glycosyltransferase 1)
- FRZB (frizzled related protein)
- GAR1 (GAR1 ribonucleoprotein)
- GPR85 (G protein-coupled receptor 85)
- HAX1 (HCLS1 associated protein X-1)
- HBB (hemoglobin subunit beta)
- HESX1 (HESX homeobox 1)
- HNRNPA3 (heterogeneous nuclear ribonucleoprotein A3)
- HUNK (hormonally up-regulated Neu-associated kinase)
- ID3 (inhibitor of DNA binding 3)
- IFT81 (intraflagellar transport 81)
- IL22RA1 (interleukin 22 receptor subunit alpha 1)
- ITGB1BP1 (integrin subunit beta 1 binding protein 1)
- ITGB4 (integrin subunit beta 4)
- JUN (Jun proto-oncogene, AP-1 transcription factor subunit)
- KARS1 (lysyl-tRNA synthetase 1)
- KAZN (kazrin, periplakin interacting protein)
- KLK13 (kallikrein related peptidase 13)
- LHCGR (luteinizing hormone/choriogonadotropin receptor)
- MAP2K2 (mitogen-activated protein kinase kinase 2)
- MEIS3P1 (Meis homeobox 3 pseudogene 1)
- MPP3 (MAGUK p55 scaffold protein 3)
- MTMR7 (myotubularin related protein 7)
- NBR1 (NBR1 autophagy cargo receptor)
- NCR3 (natural cytotoxicity triggering receptor 3)
- NOS2 (nitric oxide synthase 2)
- NRG1 (neuregulin 1)
- ODR4 (odr-4 GPCR localization factor homolog)
- P4HA2 (prolyl 4-hydroxylase subunit alpha 2)
- PATJ (PATJ crumbs cell polarity complex component)
- PMEPA1 (prostate transmembrane protein, androgen induced 1)
- PRKCI (protein kinase C iota)
- PRPSAP2 (phosphoribosyl pyrophosphate synthetase associated protein 2)
- QKI (QKI, KH domain containing RNA binding)
- SEPTIN6 (septin 6)
- SPAG1 (sperm associated antigen 1)
- SRCAP (Snf2 related CREBBP activator protein)
- TBC1D1 (TBC1 domain family member 1)
- TM4SF1 (transmembrane 4 L six family member 1)
- VAMP1 (vesicle associated membrane protein 1)
- VAMP2 (vesicle associated membrane protein 2)
- XK (X-linked Kx blood group antigen, Kell and VPS13A binding protein)
- ZWILCH (zwilch kinetochore protein)
- ZWINT (ZW10 interacting kinetochore protein)

Down-regulated or lower (171):
ACTL7A, ICAM1, HLTF, COL10A1, PLSCR2, AASS, RFPL2, CEP83, ELF5, CCL5, ZSCAN12, EED, GABRB3, CHI3L1, RFX5, NTRK2, C5, HEG1, CD28, RPL31, CYP4A11, PLSCR3, ADH5, JPT2, CREB3L1,
CDC27, HDC, SPPL2B, ABCD2, CHRNA5, HFE, EDA2R, ALDH1L1, SRC, RPA1, SFN, SOX11, PLXNA1, PLSCR4, APOE, COG2, SLC17A2, DOK4, GP2, CCKAR, JADE2, TCERG1, PVRIG, SLC3A2, SCARB1,
EZH1, HDAC6, HAND2, DOC2B, SQOR, NOSIP, LIPA, GPNMB, SLC22A1, CA4, PLXDC1, RREB1, CACNG5, NPAS2, CRTC3, SIKE1, CAMK1G, BCR, DNAH9, COL9A2, RGS5, DDB2, EGFR, SQLE, RNASEH2A,
SMYD3, ARID5B, HDGFL3, DOP1A, CRBN, SNAPC3, AP1M2, SLC19A4P, CARMIL1, SMNDC1, FAIM, ATG9A, EIF1B, PLXNB1, POLR3F, RPL18, BTC, GPR65, SLC29A1, CALM1, FAM53C, PODXL, CYLD, NUS1P3, PLP1,
RECK, FOXC2, CASP3, CFLAR, SLC38A6, KLHL21, SLC22A5, SLC30A10, CACNG4, NALF2, RFX1, CCR9, ZPBP, CHRNG, ZZEF1, ZSCAN16, SPN, STAT5B, ATP8B3, ZYX, GNPDA1, CBX3, ALX3, TMEM97, SSTR3,
GRB10, SOD2, PPP1R14B, ZNF586, CRY2, NPEPL1, SPINK2, DTNB, ESS2, SRGN, CTRL, GRAMD1C, SRPK3, SH3BP5, HLF, ATP2C1, ENPP4, CHD7, SPAG7, MNAT1, ABHD2, CCHCR1, FTCD, ARHGAP25, CDC40,
POP5, POLR2J, AKAP13, HEBP1, EPHX2, PLS3, PARP1, AP3S2, PRX, PSPH, SLC25A1, ERC2, GET1, FAM149B1, ARIH2, PLOD2, KIF14, PSMD2, SLC38A7, ERVMER34-1, MYDGF

Gene set: CPC006 SNGM 6H-hli 373-10.0
